Gene set: PYGL
Species: Homo sapiens
Database: Harmonizome dataset LINCS L1000 CMAP CRISPR Knockout Consensus Signatures
Description: phosphorylase, glycogen, liver. This gene encodes a homodimeric protein that catalyses the cleavage of alpha-1,4-glucosidic bonds to release glucose-1-phosphate from liver glycogen stores. This protein switches from inactive phosphorylase B to active phosphorylase A by phosphorylation of serine residue 15. Activity of this enzyme is further regulated by multiple allosteric effectors and hormonal controls. Humans have three glycogen phosphorylase genes that encode distinct isozymes that are primarily expressed in liver, brain and muscle, respectively. The liver isozyme serves the glycemic demands of the body in general while the brain and muscle isozymes supply just those tissues. In glycogen storage disease type VI, also known as Hers disease, mutations in liver glycogen phosphorylase inhibit the conversion of glycogen to glucose and results in moderate hypoglycemia, mild ketosis, growth retardation and hepatomegaly. Alternative splicing results in multiple transcript variants encoding different isoforms.[provided by RefSeq, Feb 2011] (NCBI Entrez Gene Database, 5836)
Link: https://ncbi.nlm.nih.gov/gene/5836
Set type: gene perturbation
Association: gene-gene associations by differential expression of gene A following perturbation of gene B
Measurement: gene expression by L1000 assay

Increased expression (249):
AKR1C2, RPS4Y1, AKR1C1, GPX3, NR3C1, BMP2, HACD3, CLU, TPD52L1, TSPAN8, SPP1, SLIT2, FOLR1, FRS2, EXT1, AKR1C3, CD52, CCL19, DKK1, MECOM, UCHL1, MGP, EMP1, AKAP8, PERP,
CPE, PLA2G2A, SPRY1, CLTB, HSPB8, KRT18, LIMCH1, DEFB1, ADAMTS1, RETREG1, ATP2B1, IGFBP6, TM4SF1, CCL2, CD9, DUSP4, ID1, F2RL1, MIR22HG, CCN3, CLEC2B, NR2F1, SELENOP, GPC3, SYNE3,
MGLL, SC5D, ALOX5AP, ALDH3A2, GAB2, ASS1, TGM2, H2BC12, TACSTD2, TGFBR2, YIPF5, GOLT1B, SPINK1, APOA1, AKR1B10, FLRT3, GCLM, SFTPB, BRD4, CSRP3, ABCC2, SLC38A1, XCL1, CDA, FADS3,
SLC35E1, STK17A, HLA-DQA1, CTSZ, KRT7, PON3, CES1, TXNDC9, FSTL3, EIF4G1, RDX, THSD7A, EFNA1, ARL6IP5, C2CD2, GBP2, IL18, DDX3Y, CD14, EIF1AY, CCL14, SDC2, MYH11, CANT1, ACOT9,
LGR4, RGS5, S100A2, NELL1, AK1, DHRS3, TRIM29, DENND2D, SPRED2, SFTPA2, ALDH1A1, CDK6, LGALS8, BMP6, CDC42, SNX11, PPL, GNA13, RCAN2, GSR, TPM4, AGAP1, ETS2, CCL4, NDRG1,
INPP4B, ANPEP, ABHD4, KLF6, ADAM10, MMP2, SFTPC, FBN2, NHERF1, INAVA, KDM5D, PRNP, ID2, SULT1A2, SERPINA3, MN1, CD2, LRRFIP1, DEPP1, PCLAF, BPNT2, FDX1, PCDH9, TPSAB1, GPRC5A,
ITM2A, MYC, MYO6, RHOF, YBX3, ABCB1, HOPX, MPZL2, TMEM135, TXNRD1, MLLT11, SPRY2, DCBLD2, TMBIM1, CP, EIF5B, TMPRSS4, SERPINE2, KHDRBS3, DPP3, RPS6KA3, DNM1L, ELL2, TNFSF10, ERBB4,
ABCC3, KLF5, MAL, ARHGAP45, JUP, AKAP12, AIM2, STX4, PPIG, RNFT1, GDE1, TSPAN1, CDH6, GMFG, NOP16, ADGRG2, CXCR4, PGC, PTRH2, NQO1, POLR2D, PLCB1, IRAK1, HPGD, FOLR2,
NINJ1, TMEM185B, SLC7A11, SCARB2, ETV1, S100A4, MAP2K1, PIEZO2, CLIC1, SRSF10, ME1, COBLL1, FAM110B, GORASP2, CREB1, NEDD9, PFKP, PROCR, MSL1, ORM1, APOC1, HMOX1, TMEM230, TBL1X, PPP2R2B,
USP3, DDX39A, CRP, PTS, PDCD10, DNAJC3, TMEM127, FGL1, NAPG, CDC123, CHP1, PLAGL2, PTGES, SINHCAF, TLR4, MS4A6A, CCL5, SLC1A3, CTDSP2, TUBA4A, MFAP4, OSMR, GALNT3, MAP4K1

Decreased expression (249):
XIC, PYGL, COL11A1, GJA1, MYBL1, EEF1A2, EIF5A, PDZRN3, TPM2, MMP11, PPBP, ATP6V1D, SDC1, NID2, NUSAP1, DLK1, GREM1, PLAU, GAS1, IKBKE, CD36, VEGFA, ADD3, LY75, LEF1,
LDLRAD4, ZBTB18, GAD1, GABRP, COL10A1, CHAC1, CXCL12, SLC6A8, JCHAIN, ALCAM, GALC, CSRP2, H1-10, CRISP3, IGFBP4, DACT1, C2CD5, HELLS, NOTCH2NLA, SORD, IFITM1, G0S2, ACYP1, AKAP11, DNAJA3,
SNAI2, RAI14, RFC3, NANOG, PDLIM5, FKBP1B, TUBB2A, SH3YL1, OLFML2B, ATP2A2, H1-0, CAPN3, GREB1, ENO2, MAGEA3, PHLDA1, S100A7, PPP1R3C, WNT5A, AKT1, INTS6, LOXL2, HILPDA, KLF11, ARMCX2,
BAMBI, ENPP1, RPA3, TCEA1, CCNE2, NPY1R, PLEKHA5, FMO1, FANCG, MOK, ACP5, ALOX5, MICAL2, CEP15, PROM1, COL6A2, XPNPEP1, MYH10, OCRL, THY1, PLXNC1, TMEM158, GPM6B, MTHFD1, RNF144A,
BRCA1, LIN28A, MLPH, MYBPC1, CEACAM5, CCP110, BUB3, CRELD2, TRMT1L, FZD1, FANCL, KDM3A, ZNF160, AGTR1, IFI27, LRRC15, HMGB2, COL5A1, SERPINB9, CRCT1, SLF2, MUC5B, CD40, THBS1, ALDH6A1,
HEPH, SELL, CCDC92, LMCD1, SELENBP1, COL21A1, TGFB1I1, MTCL1, PIP5K1B, NLRP2, SPON2, ADAM12, BNIP3L, TIA1, KLHL41, PTGS2, DUOX2, MRPS31, ARNT2, SPG11, PPM1H, FCGR3B, USP32P2, PLXNB2, LZTFL1,
VWA8, L1TD1, CDC20, PRP4K, RIPOR2, NPIPB3, KLF2, ZBTB20, TUG1, CTNNB1, EFHD1, NLGN4X, R3HDM2, TMEM63A, NISCH, SERPINB4, FGFR3, MDFIC, CKAP2, NDN, DDX17, IL20RA, CRIP1, CRIP2, SCGB2A2,
ADCY1, UBA1, CLDN10, COL6A3, CSF2RB, CCNB1, BIRC2, TRAF5, FOXN3, VCAM1, RRAD, TESK1, CBX7, DNA2, PDZK1IP1, WFDC1, UGCG, VPS45, PNMA8A, AKR7A2, HNRNPL, SEH1L, IQSEC1, DGKZ, ANKMY2,
SH2B2, UCHL3, OBI1, NEK2, CEP170B, SUB1, GTF2H3, XPO7, SERPINB3, MDN1, RRAGA, RFNG, LAMC1, CLEC5A, CEP43, ST13, MXI1, ERI2, ACAP2, ERAP1, NAP1L3, EPYC, SLC30A1, NIBAN1, CNN3,
VCAN, CCNF, KIFAP3, EIF4B, NMU, PRKDC, SRPX, DENND2B, SAXO6, MAGEA12, ZNF331, POU5F1P3, BIRC3, SEC23A, ENO3, QPCT, HS3ST1, MT1X, TECPR2, BNC2, CREB3L1, PRPF39, ATP7B, ALDH5A1
